Organism: Homo sapiens
Source: Enrichr library LINCS L1000 Chem Pert Consensus Sigs
Set type: genes differentially expressed after treatment with a drug or compound
Resource: https://maayanlab.cloud/sigcom-lincs/#/Download

Up-regulated or higher (244):
GPR171, SPR, APOD, IGFBP5, ERAP2, ITM2A, TMEM176A, TPI1, TFF3, DHFR, CYB561, CADM1, TMSB15A, CA6, COLEC12, SCGN, CCNG1, PARP8, SCRG1, GNG12, INSIG1, MAMLD1, PTK2, FMO1, NOLC1,
MSRA, HSP90AA1, ETNPPL, LPAR6, C1QTNF3, MAP7, BACH2, YBX1, LRRN3, PLAAT3, CRABP1, E2F2, SERPINA5, S100A10, DLX2, MIA, SRPX, VNN1, ITIH2, KLK11, ECEL1, IL17RB, RNF128, DENND1B, MAN1C1,
C4BPB, RBL2, DCHS1, SCD, MAN2A1, AIM2, RPS6KA3, WLS, MAST4, CBFB, PDGFD, SERPINA3, PLEKHB1, NUDT21, ZHX2, TCEAL2, SDC2, SLC12A2, NOX1, CCNB1, SEC61B, GASK1B, PDGFRL, CCL20, SCGB2A2,
PCOLCE2, CYP27B1, ENPP1, JAM3, SORBS2, MAOB, GATA6, GNG5, PTHLH, MMP1, ZBTB16, PIP, SYNM, UCHL1, HSPA1A, TESC, RAD23B, XPO7, OGN, ARHGDIB, AGTR1, LYN, PGAM1, SPON1, SNTB2,
NUDT4, ITGA6, MT1X, NDRG1, FBXL12, PRNP, LTB, HMBOX1, MCCC2, FEZ1, NOSIP, GOLGA8H, TBC1D4, TCN1, DPP4, RAB29, NINJ1, PLA2G2A, AP2B1, THBS4, TTR, SNAP25, THBS2, PLPP1, SNAI2,
CDSN, STAP1, MT1F, PTTG1, CRELD2, TM9SF3, PPP1R16B, ACAT2, UGT8, TGFBR3, ADCY1, UBE2J1, RNASE1, QPRT, ASPN, FAXDC2, GLYAT, NTRK2, NVL, BMP6, SLC25A14, L1CAM, FAM162A, EGF, GAL,
ACKR3, S100B, IFI27, COL10A1, MAF, RGN, PC, ZNF589, P2RX5, SFRP4, KLK5, DPYS, TF, SWAP70, ATG3, AK4, PCSK1, ABAT, NRCAM, PDE4B, SCGB1D2, TSPAN1, DPYSL3, NCAM1, ROPN1B,
CCDC47, TLE4, DAXX, GLA, NSA2, FST, CDC25A, G3BP1, BAD, GRIA1, GPNMB, CXCL14, PITPNC1, SOD3, LMO3, TCP1, ENPP2, IFRD2, PPP3CA, PRELP, CASP10, COL9A2, AKT3, PBX3, FRZB,
ARTN, MTUS1, MCTP2, ASCL1, ATP10B, CSF2, PFKFB3, BAMBI, MC4R, ELOVL5, GPC3, PRB1, SPINK1, INHBA, LAMP5, INSM1, ENO1, SNX11, GNAS, TGFBR2, HEATR1, RPS6KA5, S100A6, CTBP2, NFKB1,
DIPK1A, ISG20, TCFL5, TMPRSS6, TSPAN8, SOX10, MAP4K4, AEBP1, CLEC2B, WBP11, SLC7A11, IGHMBP2, DOK5, CD200, PDIA3, HOXC6, BACE2, GNA13, RBPJ

Down-regulated or lower (248):
PEG10, NFE2, VEGFA, AHNAK2, CPA3, TSKU, ANPEP, PAK1, GLOD4, F2R, APLP2, SLC30A1, GCA, GABRE, G6PD, PROM1, CEP68, EREG, TRPC1, ORC1, TEK, OBSL1, GATA2, FSCN1, BDNF,
CRABP2, GMPR2, LIMA1, WNT5A, ID1, PIEZO1, ANXA4, PILRB, NSDHL, ACAA1, KANK2, SLPI, IL18, CLDN4, IFI30, PBX1, PTX3, LAMA5, DMXL2, ITGA3, NHERF1, S100A9, KRT19, TGM2, MAGED1,
NAGK, TNS3, DST, KDM5D, THEMIS2, KRT17, ARMCX2, PRR16, EIF1AY, CPOX, LY96, PPIC, FBN2, TPM2, TM4SF1, LY6D, TUBB6, SCEL, S100A14, CEACAM6, SRGN, GSTP1, KRT7, KRT8, ITGA4,
CITED2, TWIST1, ATP1A2, RBP1, JCHAIN, ARL4A, HPGD, LHFPL6, MDK, DHRS2, ZNF185, SLC1A1, PITX1, NXN, CD52, PAPSS2, SUB1, NCF2, BCL2L1, HSD17B11, SDC1, CAV2, RIOK3, BEX3, DEFB1,
IMPA2, RPS4Y1, PON2, JAG1, CLCA4, BLVRB, TM7SF3, CDC20, PCGF2, CLCA2, IGFBP4, PRPF4, PFKL, TMEM106B, TNFAIP2, HLA-DQB1, LEPR, MYCL, RHOB, CERS6, ADA2, PLAC8, SYNGR2, STK39, PPM1H,
AGRN, ASS1, CHMP4A, CHN1, KYNU, S100A2, RAPGEFL1, TMEM267, CYB5A, SERPINB4, NOTCH3, GPX3, TSC22D1, MLPH, MET, COL6A1, EXOC1, KRT13, GJA1, LMO2, FLNA, TFRC, PAQR3, ACADVL, ABCC3,
FGG, NMU, TBX2, TCIM, CSTA, HMGCS1, BID, LBH, GNAI1, RASGRP1, ABCC5, EPHA2, EAPP, KRT6A, CST3, KRT18, COL4A3, SERPINB3, ATP6V1D, KRT16, SERPINE2, AKR1B10, TMEM45A, HOPX, TXNDC9,
RGS2, ANO10, PDGFC, CD40, MEIS1, DOP1B, GRN, MREG, FGFR3, CST6, F3, TSPAN12, TRIB2, ZNF331, TSPAN13, PLAGL1, IGFBP6, CFD, ASNS, LXN, TAGLN2, CHI3L1, SLC24A3, TGFB1, CLEC7A,
CTNND1, MNDA, FCER1A, MUC5B, DUOX1, DUSP1, LTBP1, LYZ, HGF, ALCAM, PPL, TTN, CLU, CDKN3, ARNT2, APOBEC3A, TNNC1, COCH, ARF5, ALOX5, RARRES1, DKK1, TCEAL9, CLIP2, CLIC3,
DUSP5, MMP2, AXL, MYD88, S100A8, NOTCH1, CRYAB, GCNT3, COL6A2, CYBB, ALDH2, SIK1, SERPINB9, NCKAP1, SRD5A1, OLFM4, SERPINE1, OPN3, TRIM16, MTCL1, ADGRE5, APOBEC3B, PLK2

Set: Hexachlorocyclopentadiene
